Organism: Homo sapiens
Source: Harmonizome dataset Tahoe Therapeutics Tahoe 100M Perturbation Atlas
Set type: drug perturbation
Association: gene-drug perturbation associations by differential expression of gene following drug perturbation
Measurement: gene expression by RNA-seq

Increased expression (100):
GAPDH, TP63, HLA-B, DST, VIM, IL1RAPL1, HSP90AA1, KTN1, RPS12, RPS4X, EFNA5, RPS3, EIF2AK2, RUNX1, RACK1, RPS8, WARS1, FTL, RNF213, PRELID2, B2M, RPS19, RPL19, TNFAIP2, NFAT5,
HSP90AB1, EPHA4, RPL8, PARP14, TMSB10, RPL26, RASSF8, RPL12, RPL36, TNS3, PLEKHA4, ZDHHC14, RPL11, RPL23, APOLD1, IFI6, TMSB4X, LDHA, DPYD, HIVEP3, RPL27, RPL37A, DLG1, TPI1, GNPDA1,
SRGN, NR2F1, SRSF11, RPLP1, CADM2, ZFP36L1, RPL3, ENO1, SP100, RPS5, TPT1, RPL37, RPL18, PTMA, RPL32, SOD2, ACTG1, IFIH1, RPS27, COL5A2, JAK1, MBNL2, DPH6, LYST, RPS25,
HNRNPU, BDP1, DDIT4, SEMA3C, RPS10, RPS24, DNAJC5, IFITM1, PRRC2C, HDGF, DSCAM, GOLGB1, ECE1, SLC25A37, RPL30, SEMA3A, YY1, GNGT1, PABPC1, ZKSCAN1, ANKRD12, NACA, RPL17-C18orf32, NUCKS1, TNIP1

Decreased expression (100):
PSD3, HSP90B1, SCD, HSPA5, TXNRD1, MACF1, SMURF2, UAP1, RAI1, USP34, RAB7A, IGF2BP3, TM4SF1, EGR1, PHLDA1, MAP1LC3B, TRIP12, RABGEF1, RTN4, SRGAP1, NAV2, CD44, RPS6KA3, PODXL, YWHAQ,
TFPI, FBXO11, ASAP2, POTEF, MCTP1, GCLM, UPP1, APP, GARS1, JMJD1C, AHNAK, FNDC3B, NF1, ERO1A, YWHAZ, PTPN12, ADAM17, ZEB1, RCOR1, NCEH1, PYGB, IGF2BP2, RAP2B, UBR4, DPYSL2,
EMP1, CRIM1, ZBTB38, GSK3B, NUMB, AP2B1, BZW1, FMNL2, SAMD4A, SGK1, SLC38A2, RAPH1, SPRED2, TOP1, GLS2, MAP4K4, MAP4, GAN, TSC22D2, ARHGAP29, KPNA4, CDCP1, SBF2, PARP4, CHD7,
ARL5B, AP1G1, DOCK11, EZR, CNOT2, TMEM41B, SPRY4, PHLDB2, ERBIN, ERCC1, PUM2, FLNB, EPS15, ITGB4, LMAN1, SLCO1B3, EIF4G2, PRDX1, ZFR, FOSL1, POM121, CMIP, BCL2L1, DNAJB6, SHC1

Gene set: AZD1390_MIA PaCa-2
AZD1390 perturbation in MIA PaCa-2 cell line (Tahoe Therapeutics)
